Organism: Rattus norvegicus
Source: Enrichr library DrugMatrix
Set type: genes differentially expressed in rat or human cells and tissues after a compound
Resource: https://ntp.niehs.nih.gov/drugmatrix/

Up-regulated or higher (313):
Lrp2, Ppp1r1a, Mgat1, Spcs3, Gpat4, Hmga2, Ndufb10, Smad5, Mal2, Tacr1, Acadvl, Prdx1, Dhtkd1, Tacstd2, Lrpprc, Cib1, Acsl1, Ddc, Cox5a, Cdh1, Ivd, Vdr, Slc12a2, Pck1, Tmem50a,
Calm3, Ehhadh, C1qbp, Fcgrt, Ap2m1, Fkbp1a, Arf5, Clcnka, Zfp36l1, Slc27a2, Acaa2, Sostdc1, Macrod1, Src, Adora3, Ldha, Scp2, Snx33, Btbd1, Adtrp, Mpst, Cbx6, Hk1, Pklr, Il33,
Arl8b, Rpl10a, Csrp1, Osgin1, Mecom, Rps11, Slc25a10, Ctbp1, Fth1, P4hb, Ctsd, Rps6, Tmem50b, Nr3c2, Arf4, Haao, Rps8, Mtarc2, Scrn2, Nek7, Pcsk6, Nek9, Tspan12, Plat, Sf3b2,
Dpp4, Cnnm3, Tmbim6, Snx3, Hand1, Hprt1, Igfbp5, Rnpep, Adam15, Suclg1, Psmc1, Smim7, Snn, Minpp1, Grn, Gchfr, Spp2, Dao, Shisa5, Inmt, Rmnd5a, Atp5pb, Ahcy, Pole4, Aldh3a2,
Mmrn2, Nlrp6, Inhbe, Ldhal1, Gadd45a, Oplah, Dsp, Hadhb, Swi5, Slc22a2, Vegfa, Pccb, Acox1, Popdc2, Plpbp, Rap1gap, Pbld1, Slc4a1, Mgll, Fundc1, Ip6k1, Tle2, Rheb, Ppm1b, Lamtor1,
Maf1, Rb1, Rack1, Pdia3, Rps3a, Ube2b, Nfe2l2, Mrfap1, Chkb, Ephx1, Pip4k2c, Tmem150a, Ugdh, Kdelr2, Cxcl11, Canx, Slc3a2, Lamp1, Selenbp1, RGD1564906, Psmd11, Hmox1, Hadh, Klhdc8a, Pitpnb,
Usp14, Kmt5c, Pgam1, Mknk1, Slc4a11, Ephx2, Pts, Srsf5, Ftcd, Bpnt1, Slc6a12, Cdo1, Itm2c, Pmpca, Fmo1, Nlgn2, Plcg1, Sult1a1, Nme2, Hspb6, Mgst1, Cyp4a8, Rab17, Ranbp1, Sdcbp,
S100a4, Klk1b3, Med25, Cyb5a, Rpl6, Cxxc5, Mogs, Cpt1b, Ppp1cb, Tmt1a, Cyp2e1, Cnn3, Rpl10, Ptcd3, Tmed10, Calm2, Txnip, Lypla2, Atp5f1d, Rab11a, Slc22a5, Jade1, Tmem82, Ythdf3, Sparcl1,
Id3, Csad, Hspa4, Gldc, Slco4a1, Slc35b3, Ccl6, Fst, Ppp1r1b, Papss1, Slc3a1, Wbp2, Bbs2, Slc37a4, Hmgn1, Rps15, Wdr13, Clns1a, Ttyh3, Tspan8, Fam149b1, Tst, Acaa1b, Gstt3, Enpep,
Adam10, Slc38a3, Cdc42bpb, Hacl1, Ddx6, Slc31a2, Slc13a2, Guk1, Ces1c, Klc4, Alad, Atp6ap2, Klc1, Thada, Nipsnap1, Snrpel1, Slc6a18, Plpp3, Slc22a12, Me1, Ibsp, Ptger3, Pttg1ip, Map3k12, Atp5mc2,
Faap24, Acadl, Ivns1abp, Gnmt, Cpt1a, Acss2, Decr1, Cdc42, LOC100125365, Lrpap1, Fgfr2, Amacr, Plau, Dcn, Nherf1, Upb1, Vdac2, Serp1, Septin4, Abcb6, Psmg1, Slc25a3, Isyna1, Tpt1, Gstp1,
H1f0, Gpx3, Nptn, Glyatl2, Mllt6, Ndufb8, Nr1h4, Gamt, Psma1, Phb2, Bri3, Selenop, Cltrn, Hsd11b2, Tcp1, Hmgb1, Eef2, Cdc5l, Tmem176a, Nrbp2, Prpf6, Manba, Hnrnpk, Ndfip1, Ap3m1,
Nedd8, Atp1b3, Fbxo21, Abhd14b, Cnppd1, Sypl1, Spp1, Cubn, Chpt1, Hspa8, Akr1b1, Mfn2, Cisd3

Down-regulated or lower (287):
G6pc1, Atp5f1c, Tfrc, Snx5, Slc16a1, Ucp1, C5h1orf210, Thnsl2, Cx3cl1, Ndufa3, Rpl12, Tsc22d3, Igsf11, Sod1, Rhoa, Inpp5f, LOC103690178, Psat1, Dusp2, Tbc1d14, Arpc1a, Lypla1, Acta2, Kgd4, Rpl23,
Lsm14a, Pdcd6ip, Gclc, Cmpk1, Perp, Brd3, St3gal5, Comt, Sesn1, Scoc, Idh3g, Etnk1, Gal, Psph, Hspe1, Tmem252, Txn1, Coa5, Cycs, Ugp2, Eef1g, Rps17, Plbd2, Defb1, Gga3,
Folr1, Akr1a1, Park7, Fam20c, Paxx, Mrpl53, Sdhb, Kcna2, Tspan3, Ppp1ca, Vps51, Spsb1, Sparc, Tagln2, Sod2, Babam1, Tbce, Dnpep, Prodh2, Gipc2, Slco1a1, Gsta2, Cotl1, Ppa1, Slc22a18,
Lactb2, Ca2, Hexa, Atp6v0e2, Atp5mc1, Rnasek, Gatm, Pgap6, Aifm1, Clk3, Prxl2b, Zc3h15-ps3, Cisd2, Hbp1, Trappc2, Tmem39b, Dynlt3, Glb1, Sult1c2a, Atp1b1, Ciao2a, Grhpr, Mrpl16, LOC690109, Zfyve21,
Tomm20, Samm50, Ybx3, Ceacam9, Emc3, Oxa1l, Prph, Stat3, Umod, Klf9, Apoe, Aspa, Ldhd, Nap1l4, Rrp7a, Sdhd, Agxt2, LOC302085, Tns1, Trim28, Pecr, Epcam, Ethe1, Gpha2, Galnt11,
Pyroxd2, Smpd1, Cope, Rtcb, Uap1l1, Nrep, Napg, Auh, Eif3g, Lage3, Apcs, Trap1, Rpsa, Tbca, Stard7, Tff3, Msmo1, Rin2, Cul3, Ctsh, Gdi2, Hp, Pacc1, Ndufa5, Abhd17c,
Serf2, Mtch2, Mrps33, Alb, Fmc1, Cryz, Gnb1, Trappc1, Ltap1, Eci3, Calml4, Sorbs1, Fkbp5, Acy1, Lgalsl, Taldo1, Rtl8a, Snrpb, Stmn1, Mrps23, Selenof, Ntmt1, Bmal1, Tgm2, Btf3,
Tsku, Col6a3, Chchd3, Dars1, Ccng1, Rida, Mrpl28, Mrps25, Eef1b2, Cxcl12, Gbe1, Clpx, Ndufb7, Lhpp, Fbp1, Mgp, Gspt1, Irf2bpl, Glod5, Cisd1, Uqcrc2, Slc29a3, Cops6, Dio1, Wdfy1,
Micos10, Anapc11, Ehd1, Tsc22d1, Slc25a33, Ldhb, Immt, Ndrg1, Fbln5, Eps8, Tnfrsf12a, Cox7a2l, Cstb, Calb1, Rpl39, Kiaa1191, Ndufs7, Entpd4, Akap17a, Atp5f1a, Egf, Hspa5, Tnfsf12, Rps19, Katnbl1,
Degs1, Uqcc2, Ggh, Uba2, Selenoh, Ppcs, Ndufa10l1, Ythdf1, Cpeb4, Sat2, Sptbn1, Cops9, Rab3ip, Slc39a8, Ppp2cb, Rarres2, Mrps12, LOC685548, Coprs, Ccn2, Wdr1, Hspbap1, Cfl1, Laptm4b, Ccdc47,
Tubb4b, Dusp7, Pcbp1, Ndufaf7, Nit2, Crtap, Nit1, Atp5mc3, Pnp, Cndp1, Iah1, Bdh2, Mrpl18, Tram1, Retsat, Ddit4l, Aldh6a1, Banf1, Dcxr, Echdc1, RGD1561181, Eln, Krt7, Ndufb11, Col4a5,
Nsa2, Palm2akap2, Msrb1, Fbxo9, Gng13, Nedd4l, Mif, Tln2, Ndufaf8, Ipo7, Fxyd2, Ncbp1

Gene set: Cobalt (II) Chloride-10 mg/kg in Saline-Rat-Kidney-5d
